# Fluvastatin-94 mg/kg in Corn Oil-Rat-Liver-3d

Organism: Rattus norvegicus
Source: Enrichr library DrugMatrix
Set type: genes differentially expressed in rat or human cells and tissues after a compound
Resource: https://ntp.niehs.nih.gov/drugmatrix/

Up-regulated or higher (334):
Naxd, Fabp1, Rps10, Col4a1, Ubl3, As3mt, Tpt1, Mlycd, Ftcd, Fasn, Rps11, Urah, Notch2, Ccdc80, Tagln2, Lifr, Comt, Glul, Pts, Alad, Ets2, Acsl4, Tmem14c, C2, Psme1,
Adtrp, Atf3, Ndufs7, Pyroxd2, Upb1, Acly, Rpl29, Psmc2, Snrnp25, Wbp1l, Amfr, Napa, Psmb4, LOC120101643, Tbca, Cdc50b, Nudt4, Son, Ibsp, Akap17a, F10, C4bpb, Igfbp2, Hspa8, Psmb7,
Psmb9, Cul3, Ntmt1, Mrps12, Ehhadh, Fdft1, Srsf11, Rps15, Klf9, Pop5, Nupr1, Selenoh, Hsd17b2, Idi1, Tubb4b, Ran, Gck, Hacd2, Cyp7a1, Snrpel1, Msmo1, Cfap20, Lss, Sgta, Rtcb,
C5l1, Acox1, Bri3, Secisbp2l, Pxmp2, Srd5a1, Avpr1a, Mtarc2, Acads, Mrpl28, Jun, Hsd17b6, Rps8, Osgin1, Pmvk, Cyp2e1, Mvd, Mrpl30, Btg2, Npc2, Dgat2, Adh1c, Timm8a1, Fos, Cd74,
Mrps7, Psma5, Hspe1, Itpa, Srrm2, Atp6v0b, Os9, Plpp3, Pkdcc, CES5, Wbp2, Enc1, Cstb, RGD1564906, Rpl23, Serpina11, Psmb3, Rack1, Nop9, Psmg1, Selenow, Rpl32, Onecut1, Cpa1, Apoa1,
Sarnp, Mvk, Crat, Mrps35, Dpys, Rrbp1, Psmb10, Psmd2, Aacs, Gk, Aspg, Gnpnat1, Ebpl, Pdcd2, Retsat, Plbd2, Atp5mf, Use1, Atp5pb, Nop53, Ankrd13c, Plaat3, Acy1, Serpina10, Emc3,
Hmgb1, Psme2, Sc5d, Alcam, Ahcy, Gdf15, Atp5f1c, Stap2, Atp5mc2, Acadl, Fcgrt, Rps19, Dnpep, Rpl35a, Ltap1, Apoa5, Txn1, Eci3, Pklr, Plin3, Park7, Eif3h, Ndufb5, Ybx1, Atp5f1a,
Eef1b2, Fads2, Pgcka1, Pccb, L3hypdh, Rnf130, Il33, Pitpnb, Ang, Hmgcr, Lmbrd1, Mfsd2a, Nsdhl, Rab5if, Smpd1, Ndufa5, Lipc, Ebp, C3, Itih4, Rps3a, Uqcrh, Tyrobp, Ctsl, Rbis,
Ddhd1, Apoa2, Crb3, Pgam1, Fzd5, Reep6, Lhpp, Rps5, Chchd3, Cops4, Washc3, Calm2, Sar1b, S100a16, Ifrd1, Decr1, Rps20, Apoe, Pacc1, Tmem256, Btf3, Rpl10, Grpel1, Ndufa3, Zfand6,
Prlr, Hmg20b, Vkorc1, Xylb, Cavin3, Rps6, Gpnmb, Cp, Sult2a1, Vegfa, Cdc50a, Sod1, Arhgef3, Apcs, Rpsa, Acaa1b, Canx, Acss2, RGD1565157, Ier2, Apoc1, Asgr1, Acaa2, Clta, Gsta3,
Bag3, Pon2, Pgrmc2, Pfdn5, Ndufb10, F5, Prodh2, Vdac3, Timm10, Akr1c14, Tmem11, Laptm4b, Nit1, Osbpl9, Atp2b1, Swi5, Bola1, Serpina7, Fmo5, Yars1, Ndufb7, Commd9, Copz1, Samm50, Sec11a,
Rdh11, Slc25a20, Klf6, Glmp, Rnaset2, Fetub, Rps17, Carhsp1, Ccl6, Fth1, Camk1, Gjb1, Nme2, Rpl12, Tars1, Hexa, Cdip1, Vdac2, UGT1A6, Polg2, Cxcl1, Atp5po, Slc25a25, Urod, Sub1,
Tpcn1, Slc35b3, Hmgn1, Rbbp7, Mgmt, Cidea, Mpnd, Cox7b, Ctsf, Pgap2, Abhd2, Psma6, Ndufv2, Phb2, Rbp1, Stard10, Cyp2c6, Fads1, Eif3g, Rpl10a, Rnase4, C1qc, Rnf128, Ndufb8, Dynll2,
Man1a1, Ube2l6, Erlin1, Etfb, Id2, RGD1561181, Sdf4, Pemt, C9

Down-regulated or lower (266):
Insig2, Spp2, Slc10a1, Itih3, Shmt2, HSD3B, Ak3, Mst1, Ctsc, P4hb, Mrpl16, Nr3c1, Tfrc, Lamp2, Ppp2r1b, Adi1, Scp2, Kansl1l, Ttn, Nedd4, Srsf5, Pigr, Lrp1, Adhfe1, Txnip,
Ppp2r5e, Katnbl1, Otc, Maob, Aadac, Gsta2, Tm4sf4, Kat2b, Cth, Uox, Ssr3, Prpsap2, Arhgef7, Slc19a2, Ugp2, Pdia3, Tuba1b, Tmt1a, Akr1a1, SULT1C1, Prdx1, Tmem205, Tacr1, Mgst1, Gdi2,
Bckdhb, Abcb11, Fmo1, Dnajc3, Kynu, Ces1c, Proc, Serpina3n, Gclc, Hsd17b12, Gc, Ugdh, Rdh16, Ywhah, Nme1, Mgat4b, Enpp2, Vps51, Crot, Cd14, Acadm, Ubqln1, Vps29, Ddc, Hsd3b7,
Selenop, Sec63, Agxt2, Crym, Serp1, Copb2, Pon1, Rarres2, Npm1, Rb1, Plg, Nit2, Sult1a1, Sult1e1, Bzw1, Ldha, Slc16a1, Sec11c, RGD1565889, Hao2, LOC302085, Fahd2a, Nptxr, Slc2a2, Ldhal1,
Tmed7, Baat, Vtn, Mrps5, Bkgd, Pabir1, Coa5, Rdh10, Ca3, Hadh, Sdf2l1, Acsl1, Pgap6, Hrg, Dnase1l3, Abhd14b, Cyp3a23-3a1, Sigmar1, Akr1c3, Cmpk1, Lcat, Kcna2, Nrep, Prdx4, Ppp4r3a,
Dmgdh, Ppa1, Tmbim6, Echs1, Atp5mc3, Dhrs3, Sparc, Sod2, Ppp1r3c, Sec22b, Khk, Prph, Cela1, Serpind1, Cyp2c11, C13h1orf115, Hmgcs1, Pnp, Pck1, Ephx1, Cyb5a, Adss2, G6pc1, Fgb, Prkd3,
Glod5, Timm23, Gamt, Ddx1, Fahd1, Cdo1, Acox2, Nt5e, Slc27a2, Tmed2, Cib2, Nnt, C4bpa, Spcs3, Pgrmc1, Myd88, Vrk3, Ghdc, Map2k5, Alb, Isca2, Pecr, Gstm1, Ube2b, Gucy1b2,
Cisd1, Adora1, Cpq, Ldhd, Rrp7a, Ugt2b15, Mrpl15, Sumo3, Akr1d1, Dab2ip, Tram1, Csrp1, Fabp7, Pah, Cpb2, Nipsnap1, Bsg, Atp5mc1, Pdia4, Tst, Tat, Eef2, Mrfap1, Stac3, Dpyd,
Abcc6, Cycs, Serf2, Cd302, Mal2, Rbm8a, Kdm5b, Tsc22d1, Uso1, Igfbp3, Mtch2, Adra2b, Fbxw5, Stmp1, Tmem176a, Ccdc47, Csad, Aldh3a2, Gfm1, Cyp2a2, Cyp51, Aox1, Pold4, Smim14, Cfi,
Cops9, Crem, Slc37a4, Rraga, Serpina3m, Psma1, Acad8, Creg1, C17h6orf62-ps1, Orm1, Gls2, A2m, Rpl6, Dhtkd1, Nlgn2, Cldn3, Slco1a1, Uqcrc2, Rida, G0s2, Acp3, Gldc, Gnmt, Mpc1, Pfkfb1,
Cyp2c22, Cpeb4, Inhbe, Mcee, Akr7a3, Cpt1a, Asic3, Ppif, Hp, Olr59, Dio1, Cyp3a18, Slc7a9, Tor1a, Slc25a3, Perp
